Organism: Homo sapiens
Source: CM4AI KOLF21J CRISPRi Gene Perturbation Atlas, Harmonizome

Up-regulated genes (268):
A1CF, ABCA8, ABCC3, ABCD2, ABHD15, ACOT12, ACTR1A, ADAM22, ADGRD2, ADGRF5, ADH1B, ADPRH, AGAP2, AIPL1, ANKRD30B, ANKRD33, ANKRD63, APOA5, APOB, ARFGEF2, ARHGAP28, ARL17A, ARRDC2, ASB12, ASB4,
ASB5, ASGR2, ATP13A4, ATP6V1C1, AWAT1, B4GALT1, BAG6, BARHL1, BEST3, BMP3, BPIFB1, BSND, BSX, BTC, C2orf78, C7, CALHM4, CAMP, CC2D2B, CCDC187, CCNB3, CD34, CD3E, CD5, CD8B2,
CFAP126, CFAP141, CFAP97D2, CFI, CHAD, CHFR, CHRDL2, CHRM1, CHRND, CHST1, CLEC18A, CNOT4, COL17A1, CPHXL, CST11, CXCL1, CYP4Z1, DHRS9, DRD1, DYNAP, DYTN, EFNA3, ELK1, ERGIC2, ERVFRD-1,
ETV6, EZHIP, FABP9, FAM135B, FAM151A, FAM90A26, FANCC, FBXO40, FCER1A, FEM1C, FIBIN, FNDC3B, FOLR1, FOXA2, FOXF1, FRMD7, GABRA5, GABRG1, GABRG3, GCGR, GJA9, GLYATL1B, GNRHR, GOLGA8A, GPR37L1,
GPR62, GPRC5A, GPRC6A, H3C13, HCST, HEY1, HGD, HLX, HMX3, HOGA1, HPX, IFIT1B, IFITM5, IGFL3, IHO1, IL1RN, IL2RB, IMPG2, IRGM, ITGAD, ITK, JCHAIN, KCNA6, KCNF1, KCTD4,
KHDC3L, KLHL41, KNG1, KREMEN2, KSR1, LEKR1, LIPC, LITAFD, LOC124901449, LOC128125816, LOXL2, LPCAT2, LPCAT3, LRCH4, LRIT3, LRRC72, LRRD1, LYPD5, MAGED4, MAMDC2, MEIS1, MEPE, MESP1, METTL17, MILR1,
MIMS2, MMP3, MTA1, MTMR11, MUCL1, MYL5, MYO16, MYOC, MYPN, NDRG1, NFKB2, NIPAL4, NLRP3, NPAS4, NPBWR1, NPFFR1, NUMB, NXPH4, NXT1, OR2AG1, OR2J3, OVGP1, P2RY8, PCDH8, PCDHB11,
PCDHB12, PDC, PDYN, PIANP, PLEKHA8, PLEKHD1, PLIN1, PRND, PRPF8, PRTN3, PSD4, PSKH2, PTGDR, PTH1R, RBM5, REC114, REG1A, REN, RGPD1, RGS18, RGS8, RIN1, RLBP1, RNF112, RSAD2,
RUNDC3A, RXFP2, SALL2, SASS6, SBSN, SCARA5, SCN2B, SCN3A, SDAD1, SDR9C7, SEC13, SEC23A, SETD2, SLC28A1, SLC2A2, SLC52A3, SLC5A4, SLC6A1, SLC7A11, SLC9A3, SNTN, SOAT1, SPIN1, SPINK14, SPINK4,
SPINK9, SSTR5, ST18, STARD10, STK10, SUPT20H, SUPT20HL1, SUZ12, SYCP2, SYT15B, TBX4, TC2N, TCF12, TEX15, TEX35, TEX52, TFPI, THBD, THRSP, TIMM10B, TKTL1, TMCO2, TREML1, TRPC3, TTC14,
TTC24, TTLL8, TUBA8, TUSC3, UBASH3A, UXT, VCX3B, VN1R2, VSTM1, WDR87, WEE2, YIPF7, ZFAND3, ZFP69B, ZFP92, ZNF230, ZNF684, ZNF730

Silenced gene: ANKZF1
